Set: Phenotypic Corneal Vitro Expansion GSE132204 1
Species: Homo sapiens
Database: Enrichr library RNAseq Automatic GEO Signatures Human
Study: GSE132204
Set type: genes differentially expressed between conditions of a GEO RNA-seq study

Up-regulated or higher (250):
ARHGEF26, EHHADH, PFKFB2, NFS1, UBAP2, IDH3A, NDUFA1, BDH1, OLAH, CNN3, DNAAF9, SLC16A12, CHCHD4, ESRRA, ZBTB43, UVRAG, NDUFAF5, ANGPTL7, TMOD1, TSPAN6, NCAPG2, ABCA6, DBNDD1, PLEKHA1, COX6C,
SLC25A4, ACSL1, NMNAT1, OLFML1, ARHGAP40, NDUFA8, CRIM1, NEFH, IRAK1, PER1, COL21A1, GAB3, WDFY2, DERA, LRATD2, COX6B1, ELOVL7, ALDH1L1, CYP4X1, SLC16A1, M6PR, UQCR10, FAM162A, EIF3K, DNAJC12,
SDHB, AIFM1, AC026369.1, NEU1, CALCOCO2, SFXN4, CGNL1, TMEM192, RGS7BP, MRPL15, ATP5F1B, ATP6V0A4, APOD, GPD1L, WDTC1, TMEM11, TMEM86A, EHD4, ACADS, UQCRC2, COX7B, UQCRFS1, INSR, PSTPIP2, MRPS25,
PDLIM1, TBC1D12, EXOSC10, MARCHF1, ATP5F1A, ZNF106, NDUFB5, TENT5B, ACAT1, SAA1, UQCRFS1P1, PHYH, NDUFB9, FN3K, CD83, SIRT5, JPH2, CPVL, ATP5PO, FOXO3, COX4I1, FNIP2, SELENOP, CEND1, RP11-45M22.4,
PPP1R7, ADCK1, CIMAP3, PPARGC1B, C16orf46, SLC25A5, IQGAP2, TCEAL4, REC8, GPNMB, MRPS16, GFM1, ETFA, RALGAPB, ZBTB16, AHCYL1, RPS6KL1, COX15, ALS2, PRKAA2, ETFDH, AKAP13, SLC4A11, BIRC3, NCR3LG1,
NDUFA6, IL6R, ARHGAP21, SEC22C, ATP5PF, RALGPS1, NUPR1, ANKRD2, CYCS, ARHGEF9, OGDHL, HYKK, NUDT14, EXOSC7, DARS2, ATPAF1, COX7C, MRPS7, CLYBL, SEPTIN11, QRSL1, IDH3B, LSP1, CLDN10, MRPS5,
GOT1, RPS6KA2, PLCE1, IMMT, MYOC, PPFIBP2, FH, MREG, SDHD, TMX2, PDK4, LGALSL, SPTBN5, AGMO, STXBP2, NDUFA10, FJX1, COX5A, OR51E2, SUCLG1, DNAH8, CYC1, HLA-V, AOX1, CLUH,
PHF7, HMGCL, BAG1, NDUFV1, ATP5PB, TDRKH, UNC13B, LARS2, C3, HYAL1, PIGH, GNPDA1, PRADC1, RP11-226E21.4, COQ9, MID1, TTC22, FTCDNL1, RAP1GAP, NDUFA9, PDHA1, MAOA, DNAJC1, PRUNE2, UQCRC1,
LRRC38, DDB1, FAT4, ATP5MC3, RRAGD, ACADM, ENPP1, HADHB, GK5, AFG3L2, GHITM, NDUFA5, NDUFS1, MRPL35, AK4, ATP6V1B2, MIPEP, NNT, NDUFS3, STK31, VAV3, TRNP1, MCRIP2, FLCN, TXNDC11,
MRPL12, MTCH2, RASGRP1, OCA2, PCLO, TTLL6, SYTL4, QDPR, MTOR, LSS, COMTD1, EZR, MIMS1, FKBP5, TRAF6, AR, MPC1, COX6A1, ATP5PD, COX5B, ENPP5, TMEM144, MTSS2, ATP5ME, TXNRD2

Down-regulated or lower (250):
GAP43, RUNX1, MXRA8, EHBP1L1, LPCAT2, DGKD, ANTXR2, TTC39C, VEGFC, ID1, ARHGAP31, MDFIC, PTHLH, IGFBP3, MMP2, GRPR, PCYT1B, GRAMD1A, FOXP4, ADAMTSL1, STX1B, DLG4, FAT3, CDC14A, BRINP1,
ADAMTS3, HSPA13, GPC6, ARSI, ELK3, TMEM200A, ZNF436, NDP, NCOR1, NRP2, CELSR1, SRPX, ECM1, PODN, CAMK2A, CTBP2, MBNL2, SIPA1L2, GPR153, DSP, ATXN1, PRNP, SAMD4B, ADRA1D, TNIK,
FOXJ2, ROBO1, SPON1, CYSLTR2, CST6, TMEM119, WWTR1, NLGN2, SIDT2, FCHSD2, SMIM3, CAPN5, CALHM2, C1orf54, GGN, USP11, ARID5A, PLEKHA4, MMP14, BTBD19, EFNB1, CHST11, NRSN2, SVIL, TFEB,
ZMIZ1, EHD3, PRRX1, FMNL3, SYTL2, MEF2A, KIAA1755, RBFOX2, FABP4, CSMD2, HTR2A, TAGLN3, FAM168A, MDFI, RARG, DOCK4, CRABP2, TIMP1, IL11, UBE2R2, NHSL2, SHROOM4, EPN2, SAMD14, ST3GAL1,
FOXC2, PLCB4, VMP1, COL1A1, TSPAN11, SHANK1, NAB2, PTN, GATA2, IFNGR2, STING1, NLRP1, SLC30A7, SHISA5, BOC, ABCC4, PLA2R1, NEO1, RNF145, ZCCHC24, ALX4, RASA3, KAZALD1, CEP170, SH3GL1,
LYPD1, TRPM3, ST3GAL2, CD68, TGFB1, PLPP4, IQCE, SCG2, MC1R, MFAP4, PDGFD, GNG11, UGDH, SOX9, NR3C1, NCKAP5, TMEM37, DRP2, CDH11, SLC4A7, CYP27C1, IFNWP19, CRIP2, PJA1, SOX8,
ANPEP, PLEKHO1, FRMD4A, SSBP3, PKDCC, LMO4, WIPF1, IKZF4, INPP5A, CYP2S1, BMP2, PTPRN, AKIRIN2, QTRT2, EEIG2, CDH13, HTR1D, PRSS3, JCAD, ENAH, GOPC, ASAP2, ITPRIPL2, MMRN2, PCDHGC5,
IL6ST, PGRMC1, HRH1, EEIG1, SBNO2, STC1, SIX4, CYBC1, RNF112, SEMA3F, SLCO3A1, ANKRD11, RHOJ, RBM24, CCDC85A, FGFRL1, HDAC1, TUSC3, IGFBP6, RGL2, RGS16, FOXP1, GATA6, CLMP, HES1,
JUP, TPBG, GLI2, NES, EHBP1, PLAUR, LAMA4, ENG, GPR88, TNS1, CNTNAP2, LRRC8A, FOXL1, HIP1, CDK2AP1, TGFB1I1, FAIM2, BOD1L1, MEX3C, FXYD5, GDF11, LSAMP, ARAP3, COL14A1, EVA1A,
THSD4, HHIP, BCL3, ZNF827, PDE10A, CXCL12, SOCS6, GRAMD1B, DIRAS3, MYH15, KRT18, CARD10, MMP16, MAML2, SERTAD4, ANGPTL2, ADAMTS10, THY1, TNFAIP8, NOTCH3, SERPINE2, THBS2, ADCY7, HMCN1, KRT8
